Organism: Homo sapiens
Source: Harmonizome dataset LINCS L1000 CMAP Signatures of Differentially Expressed Genes for Small Molecules
Set type: small molecule perturbation
Association: gene-small molecule associations by differential expression of gene following small molecule perturbation
Measurement: gene expression by L1000 assay

Increased expression (61):
MRPS16, CPA3, KLF4, RELB, FBN2, CCT2, DACH1, APOLD1, H2BC12, GRB10, LMO3, DNAJC12, CXADR, CORO1A, KLF6, H2BC9, MFAP5, LDLR, H1-2, 1060P11.3, H2BC4, CYP51A1, TMEM100, LMO4, FAM107A,
MYO1B, H2BC8, TNFAIP3, GUCY1A1, PXDN, TPSB2, FHL1, DCLK1, SLC38A1, H2BC12L, FOS, SLC39A8, FABP4, DLC1, ME1, H2AC8, MYO6, PIP, TSPAN8, PRKACB, TPSAB1, ID1, S100P, MAP7, C1QB,
STEAP1, TPD52, H2BC5, TFF1, OSBPL1A, CEACAM5, MYB, TCIM, ODC1, ADAMTS1, AHNAK

Decreased expression (19):
ALDH7A1, ATP6V1D, C14orf132, CD200, GPATCH8, GSTO1, HBB, HLA-DRB1, IFI44L, IFIT1, IFIT3, MT1E, MX1, NIBAN1, PTN, RAI14, SERPINB9, SFRP1, SPARC

Set: BRD-K83963101_MLN-8054_PC3_24_h_3.33_um
